Gene list: Cyp2J2 Diverse Adult Cardiomyocytes GSE136957 1
Species: Homo sapiens
Database: Enrichr library RNAseq Automatic GEO Signatures Human
Study: GSE136957
Set type: genes differentially expressed between conditions of a GEO RNA-seq study

Up-regulated or higher (250):
RNF7 ZIC3 SNAI2 COL11A2 TNC DOC2A CAMKV PTCH1 DKK3 CALU TXLNG KIAA0408 UBE3C TUBB4A ATP1B2 HINT3 EIF2S3 CDC50A ZDHHC9 IGSF9 TMEM181 CDHR1 PAQR6 SYP PGAM1
B3GAT1 NOVA2 RASSF2 C20orf204 HMMR ACHE SOWAHA ADAMTS7 SCN5A SLC7A3 MAPK15 CLSTN1 GSDMB GOLT1B SATB2 SEZ6L2 ALDH4A1 NAP1L3 DCHS1 HLA-DRB1 SLC2A3 KCND1 KCNA2 GPD1L ATP5PB
VCAN SYT2 CKMT1A MORF4L1 TSPYL2 NDFIP2 NLRP1 SPTBN1 HMOX1 RP11-33O4.2 PTPRD NOTCH3 SFXN1 MSX2 PRTG SC5D KLHL15 SLC22A17 SHISAL1 GNAO1 TAP2 STX1B UBE2L6 HTATIP2 GALNT16
NDUFA5 TMEM35B SLC13A4 YBX2 CCDC47 KLF9 LAG3 SH3BGRL LYPLA1 UNC13D PLAG1 NFASC MAOA EDNRB SHCBP1 FAT3 BTNL9 PSAT1 ZDHHC22 RBFOX2 LIX1L STING1 CRIP2 PRRT2 PLEKHG4B
ALDH1L2 RDX AC084219.2 CA2 CBX1 ABAT FAM110C COL6A1 PAX2 SLC38A3 SHISA2 FNDC3A ZNF10 SELENBP1 ELMOD1 ENOPH1 FKBP10 PLS3 HSPA1B LTB4R HOXB9 PABPC1L KCNA1 LMBRD1 ZNF770
SAMD14 CRIM1 NKAIN1 AC090094.1 SLC44A1 BARX1 YWHAG ZNF711 GIPC3 ASPHD1 MYRF MAPRE1 TMEM209 ITIH4 ADGRB1 CRABP2 PGM5 ELAVL2 TNFRSF10B KCNC3 FAM131B CKMT1B PDIA2 EFR3A STK26
TMEM59L COL2A1 SPDYE9 CACNA1B ERO1A TMEM121B FLVCR2 STUM RP11-61N20.3 CRTAC1 GCLC MRC2 MINDY3 PLCL1 MMP2 MAPK8IP2 MAP1A FMNL2 FNDC5 CNTNAP1 EZR RASGRP2 CCDC43 ITGA8 COLEC12
BSN ANKRD13C-DT CPLX1 DYSF RAB21 RAP1B CISD2 TMED8 HOXD9 FUBP3 ATP1A3 ZMAT3 SGPP1 MYC DBT OGDHL POLR2C KCNC1 DLAT ZNF419 RPL23AP47 MAF NEK7 MINDY2 SH2D5
PALM2AKAP2 BMS1P17 RSL24D1 ST13 HOXB8 COL27A1 NRXN3 ARL6IP1 DOK3 SCN1B BEX5 BMP2 MCAM IGFBP5 CHD5 HOXD10 IGF2 ADCYAP1R1 CANX SNX3 CCND1 VASH2 UCN2 TEX261 TPM2
COL14A1 CARMIL2 TPPP TMEM41B SOX9 PVALB PGF KCNAB3 AMOT PALM3 CMPK1 CXCR5 SLC22A31 LDHB GNG4 NEFM B4GALT6 GFRA1 ICAM5 TSC22D3 SGCB SCN2A DNAJB6 SLC2A11 MBNL1

Down-regulated or lower (250):
ABCB10, ABHD10, ABI2, AC002310.11, AC004754.3, AC010970.2, AC240274.1, ACADM, ACLY, ADGRA3, AKAP5, AL513122.2, ANXA1, AP1S1, AP2B1, ARF6, ARHGEF12, ARL4C, ARPC2, ARPC5, ARPP19, ATF3, ATP6V1D, AVL9, B3GNT5,
BACH1, BAG1, BCAT1, BMPR2, BSPRY, C19orf48P, C1QTNF3-AMACR, C6orf62, CACUL1, CCDC34, CCN1, CCNB1IP1, CD9, CDC42BPG, CDH1, CDH2, CDK6, CDKN2AIP, CDR2, CDS1, CELF2, CEP20, CHMP3, CIPC, CORO1C,
CORO7-PAM16, CRLS1, CXADR, CYB5R3, CYP2J2, DAPK1, DCP1A, DCP2, DDHD2, DDI2, DDX5, DEMA1, DENND1B, DICER1, DMTN, DNAJC1, DPY30, DUSP16, DUSP3, DUSP8, EDIL3, EFHD2, EFL1, EGFR, EI24,
EIF1AX, ELP4, EPAS1, ERBB4, ERGIC2, ERLIN2, EXOC6B, F11R, FAM234A, FAM47E-STBD1, FBXO8, FNIP2, FOXI3, FUT4, FZD6, GALNT3, GHITM, GLTP, GLYR1, GPR176, GRB2, GTF2A2, GTF2H1, GTF3A, H6PD,
HCG4P11, HDHD2, HMGN2, HOXA10, IARS2, IER3IP1, IFT20, IGFBP7, IRAK1, ISCA1, ISY1, JUN, JUND, KATNAL1, KIF3B, KLF3, KMT2C, KTN1, LDLRAD3, LPAR1, LRRC75A, LTN1, LZIC, MAL2, MAP3K7,
MARCHF8, MIMS2, MOSPD2, MOXD1, MRGBP, MRPL48, MRPL9, MSRB3, MTMR12, MTUS1, MYOF, NBPF20, NCOA3, NDFIP1, NEK9, NIPSNAP3A, OSTM1, PANX1, PDE6D, PDRG1, PEA15, PEDS1-UBE2V1, PERP, PKIB, PLEKHA3,
PNPLA8, POU3F2, PRKACB, PRX, PSD3, PTPN21, PYM1, QKI, RAB18, RAP2A, RASSF1, RASSF3, RASSF8, RBL1, RBM47, REV3L, RGPD6, RNF11, RP11-123K3.4, RP11-134F2.8, RP11-507K12.1, RP11-572P18.1, RP11-577H5.5, RP5-862P8.2, RPRM,
RPS6KA4, RWDD1, RYK, SAR1A, SEC23A, SELENON, SEMA3A, SH3D19, SH3GL2, SHROOM3, SIK2, SLC30A1, SLC35B2, SLC41A2, SMIM10L1, SNHG32, SNX4, SNX6, SREK1IP1, SSH1, SSH2, ST7, STAG2, STAM2, STOX1,
STX3, SYK, SYNE2, TACC1, TAF5L, TFDP1, TGFBR2, THAP12, TIMCC, TLK1, TLL1, TMEM167B, TMEM170A, TMTC2, TNPO1, TRAF3, TRPM7, TSPAN13, TSR3, TTC39A, TXNRD1, TXNRD2, UBE2Z, UBXN2B, UGT8,
ULK2, UROS, USP39, VGLL4, VKORC1L1, VPS33A, VTI1A, WDR1, WIPF1, XXYLT1, YAP1, YWHAH, ZBED3, ZC3HAV1L, ZCCHC14, ZFAND6, ZFX, ZNF138, ZNF185, ZNF204P, ZNF271P, ZNF473, ZNF629, ZNF652, ZNF689
